# Itk KO mouse GSE12466 sample 1554

Organism: Mus musculus
Source: Enrichr library Gene Perturbations from GEO
Set type: genes differentially expressed after knockdown, knockout, mutation or overexpression of the named gene
Resource: http://www.ncbi.nlm.nih.gov/geo/

Up-regulated or higher (342):
1110038B12Rik, 1200015M12Rik, 1500011B03Rik, 3930401B19Rik, A130040M12Rik, A630038E17Rik, Loricrin, Actb, Adamdec1, Adgre1, Adgre4, Adgre5, Adipor2, Ahsp, AI790276, Alas2, Alkbh5, Alox5ap, Amy1, Amy2a4, Anxa2, Apobec3, Apoe, Arf1, Arglu1,
Arsb, Asah1, Asb2, AU020206, AW112010, Baiap3, Bank1, Baz1a, Bcl2a1a, Blvrb, Bpgm, Bpifa2, Btg2, Bvht, C1qa, C1qb, C1qc, Ca1, Ca2, Casp1, Casp8ap2, Ccl4, Ccl5, Ccl6, Ccnd2,
Ccnl1, Ccr2, Ccr6, Cd163, Cd24a, Cd44, Cd48, Cd5l, Cd68, Cd74, Cd79a, Cd79b, Cd81, Cdc42ep3, Cfp, Chil3, Chsy1, Cks2, Clec4a3, Clec4n, Clec7a, Cndp2, Coro1b, Creg1, Crip1,
Csde1, Csf1r, Csgalnact2, Cst3, Cst7, Ctcf, Ctla2a, Ctla2b, Ctla4, Ctsb, Ctsd, Ctse, Ctsh, Ctsw, Cxcr3, Cxcr5, Cyba, Cyfip1, Dazap2, Ddx3y, Dek, Depp1, Dstn, Dusp1, E430024C06RIK,
Ear12, Efhd2, Eif2s3y, Eif3b, Eif5a, Eomes, Ero1a, F2r, Fank1, Fcer1g, Fcgr3, Fcgrt, Fcmr, Fcna, Fech, Flna, Fos, Fth1, Ftl1, G0s2, G3bp2, Gapdh, Gata2, Gimap4, Gm13430,
Gm16374, GM19420, GM19558, Gm19579, Gm3579, Gm4076, Gm6788, Gm8203, Gng10, Gpx1, Gramd2b, Grn, Gsto1, Gvin1, Gzma, Gzmk, Gzmm, H2-Aa, H2-Ab1, H2-Eb1, H2az1, Hba-a1, Hbb-b1, Hbb-b2, Hck,
Hebp1, Hectd1, Hopx, Hp, Hpgd, Hsp90aa1, Hsp90ab1, Icos, Id2, Ier2, Ifi30, Ifitm1, Ifitm3, Ifngr1, Igh-VJ558, Ighg, Ighg1, Ighg3, Ighm, Igkv12-46, Igkv15-103, Igkv5-39, Igkv6-23, Igkv6-25, Igkv8-30,
Igkv9-120, Iglc2, Iglc3, Iglv1, Igsf6, Il18r1, Il2rb, Irf8, Isg20, Itgb2, Itm2c, Jchain, Junb, Jund, Kctd12, Klra18, Klra3, Klra8, Klrg1, Kpna2, Lamp1, Lax1, Lgals1, Lgals3, Lilrb4a,
LOC100503721, LOC100504949, LOC433053, Lpxn, Lst1, Luc7l3, Ly6a, Ly6c1, Ly6e, Ly86, Lyn, Lyz1, Lyz2, M6pr, Malat1, Man2a1, Man2b1, Mat2a, Med18, Mki67, Mpeg1, Mrc1, Mrpl20, Mrpl40, Ms4a1,
Ms4a4b, Ms4a4c, Mta2, Psap, Mtx1, Myo1f, Mzb1, Ngp, Nkg7, Nod1, Nop58, Nptn, Ear2, Sf1, Nrros, Nucb1, Oaz1, Oaz1-ps, Pde2a, Pf4, Pgam1, Picalm, Pik3ap1, Pilrb1, Plac8,
Plbd1, Pld4, Plek, Pnp, Polr2m, Pou2af1, Ppbp, Ppp1r15a, Prdx2, Prg2, Prps1l3, Prr13, Ptger4, Ptma, Ptpn22, Rad21, Rbm7, Rgs1, Rgs2, Rhoq, Zfp36, Rnf149, Rpl17-ps10, Rpl17-ps9, Rpl18a,
Rpl22l1, Rpl27a, Rpl39-ps1, Rps25, Rps27l, Rps29, Rrm2, Rtl8a, S100a11, S100a4, S100a6, S100a8, S100a9, Scart2, Sema4a, Serinc3, Serpina3g, Sgk1, Slc11a1, Slc25a37, Slc25a39, Slc38a2, Slc3a2, Slc40a1, Slpi,
Smpdl3a, Snca, Snrnp40, Sorl1, Srgn, Srrm2, Srsf6, Stat4, Taldo1, Tbx21, Tceal9, Tgfbi, Themis2, Tmem176b, Tmem51, Tmsb4x, Tnfrsf4, Lcp1, Tpm4, Treml4, Trf, Trgv1, Trgv3, Trim30a, Tsc22d1,
Tuba1b, Txndc5, Tyrobp, Ubc, Ucp2, Vcam1, Vgll4, Vim, Wfdc17, Wipf1, Wtap, Xbp1, Ybx3, Ywhah, Zcchc18, Zscan26, Zyx

Down-regulated or lower (258):
Gpi1, Lypd6b, Rnf145, Trav9d-3, Nme2, Pfn1, Rgcc, Rpl8, Srsf9, Cox17, Cytip, Rpa1, Cd53, Rpl28, Rpl12, Ets1, Icam2, Eef1d, Rpl4, Nop53, Prkcq, Ifi35, Rpl37a, Dgka, Ddit4,
Entrep3, Cox14, Atp5f1a, St6gal1, Emb, Il2, LOC100503055, Chaserr, Pcbp2, Pebp1, Tsc22d3, Slc28a2, Arl6ip5, Nmi, Cdipt, Supt4b, Mgst2, Rpl3, Oasl2, Psmb9, Senp3, Rpl14-ps1, Gltp, Rps7, Lmf2,
Ifit1bl1, Irgm2, Eif3f, Immp1l, Tubb5, Dnajc9, 4833418N02Rik, Gucd1, Cd3g, Uqcc3, Stat1, Rpl18, Npc2, Med11, Tbca, Slc50a1, Mrfap1, Cnn3, Dlgap3, Tdrp, Dapl1, Ypel3, Pfn3, Aven, Rpl11,
Gm13012, Timm23, Atp5mk, Gm10709, Rnf187, Snrpe, Psme2, Snrpd2, Parp9, Cd3e, Pink1, Pcbp1, Uqcc5, Isg15, Gm5526, Xist, Serf2, Eif2s3x, Psmb3, Tesc, Rps8, Rpl22, Cyc1, Ifit1, Gm11346,
Aimp1, Rplp0, Gm527, LOC381765, Gimap1, Hnrnpu, Gm5643, Slfn2, Wbp2, Cd96, Fxyd5, Gbp10, Rplp1, Ppp1ca, LOC665506, Hmgn2-ps1, Rack1, Rpl17, Gmfg, Gm11847, Cct5, Ndufa13, Cd5, Tmem160, Pcbd2,
Rnf151, Snx25, Ngly1, Ifit3, Gm6402, Pik3ip1, Impdh2, Rps26, Actn1, Rplp2, Lef1, Emg1, Gpr68, Ndufs2, Eif3h, Cox7a2l, Grpel1, Dmac1, Sesn1, Comtd1, Mettl9, Zfp1, Gm6030, Acp5, Ndufc1,
Rpl13a, Ctnnbl1, Itgb7, Lsm5, Saraf, Ndufb3, Rpl36al, Atp1b3, Rpl14, Emc9, Igtp, Nt5c, Ndufa2, Trim56, LOC100505293, BC094435, Tuba1a, Ccr7, Atp5f1e, Foxo1, Pdcd4, Rpl10, Rgs10, Gm2682, Pttg1,
Vsir, Camta2, Atp5po, Rpl31-ps12, Rpl7a, Mppe1, Magoh, Ggt1, Ppm1b, Psmd6, Gm10269, Tlr1, Gypc, Slc35b3, Rpl35, Adh5, Pdlim4, Pdk1, Rps17, Ltb, Actr10, Sell, Rasa3, Sptan1, Naa25,
Arpc1b, Itgae, Ifi27, Ifi209, Rpl36, Dcpp2, Wdr1, Kcnn4, Hspe1, Snhg8, Fbl, Cotl1, Sema3f, Psmb10, H2-T23, Igfbp4, Rbmxl1, Gm12508, Tgtp1, Hnrnpf, Gm8369, Rps18-ps6, Park7, Rab3ip, Rpl37rt,
Tnfaip8l2, Arpc3, Ptbp1, S1pr1, Ifi27l2a, Kdelr1, Ndufb11, Shisa5, Tspo, Tprg1l, Tnfrsf18, Apex1, Hmgn1, Dctn6, Stx4a, Clec2d, Klk8, Gm8225, Psma2, Cd3d, Gm12191, Cd6, Emp3, 2410006H16Rik, Ifi47,
Bax, Nap1l4, H2-T22, Gbp6, Gm4596, Dalrd3, B2m, Cd8b1

Study: GSE12466
